CRCGN015_HEPG2_48H:C08
Homo sapiens, Harmonizome dataset Carcinogenome Chemical Perturbation Carcinogenicity Signatures

15-delta-prostaglandin-j2 0.67 um perturbation at 48 h in HEPG2 (Carcinogenome)

Set type: small molecule perturbation
Association: gene-small molecule perturbation associations by differential expression of gene following small molecule perturbation
Measurement: gene expression by L1000 assay

Increased expression (8):
HYOU1, ICAM3, SLC75A1, STT3A, HMOX1, TXNRD1, EAPP, KLHL21

Decreased expression (8):
CXADR, KIF20A, MT1X, MAFF, DPYSL2, SLC2A6, CTNNAL1, CNN3
